FOXP1 (DataSet_01_234)
Homo sapiens, KnockTF

Method: differential expression after knockdown or knockout of a transcription factor or cofactor; direction is not given

Most changed genes, in the source's order (500):
SLC7A11, CHAC1, DDIT3, PLXDC2, NMRAL2P, TXNIP, STC2, TRIB3, TNFSF18, PSAT1, CTH, PCK2, PTN, SLC6A9, NUPR1, CCL20, AGR2, HMOX1, HERPUD1, ATF3, SCIN, KRTAP5-4, CLIP4, DIO1, MTHFD2,
GPNMB, CARS1, DSEL, PRDM1, BEST1, TRIM16L, ST8SIA4, SLC3A2, MMP13, AKR1C2, PHGDH, DIO3, FIBIN, PHLDB2, SLC1A4, TNFSF15, TM4SF1, TRIM16, LRRTM4, DDIT4, SEL1L3, DSC2, TMEFF2, SERPINI1, CD274,
FHDC1, GPX2, EPHX1, EDEM1, SLC16A6, YARS1, EIF4EBP1, GARS1, INPP4B, SLC7A2, KMO, GLYATL1, OBP2A, DBX1, SLC5A1, KRT10, HMGCS2, ZNF618, NIBAN1, CXCL10, POTEE, SELL, NQO1, PHLDA1, SPDYE3,
ADAM28, TTC39B, TTN, CNGB3, TMPRSS2, TSPAN7, AARS1, CDC6, FAT1, EID3, PRKCH, ARHGAP6, LRRC31, NLGN1, BTG1, CALML4, YPEL1, TUBA1A, SPATA1, RFX6, PCDH20, TIPARP, EPDR1, PLK2, SHMT2,
TMEM154, AKAP12, CD55, POTEG, WWC3, GDF15, CLYBL, ALDH3A2, XPOT, TTR, SPTLC3, CADM2, POGLUT2, OR5P3, MT1G, SLC7A1, SARS1, HSPB8, ALKAL2, BTG2, PCTP, ARHGAP28, SRXN1, RIMS1, RIPOR2,
PKIB, CA1, ITGA6, GPT2, CLIC4, ANGPT2, CEBPG, MARS1, JDP2, KRTAP24-1, IL1RAPL1, BHLHA15, RNF187, GTPBP2, ZNF781, IARS1, EXPH5, LRRC8D, ACSL1, EGF, CAPN5, PMAIP1, LYSMD3, ENTPD3, IGLON5,
FTL, CLU, PI15, GNAL, WARS1, AKAP5, GPX8, G6PD, TACC2, AZGP1, ZSWIM6, TKT, SKA1, ETV4, SSX6P, TCF4, PTGR1, ADAM7, CARD19, MTHFD1L, TXNRD1, RBPMS, PLA2G2A, UGT2B10, LPGAT1,
ALDH2, HLA-DPA1, UGDH, LYZ, PYCR1, SSX2IP, DNASE2, PSPH, NFATC2, ZNF165, SECTM1, SGK1, SFTPA2, MIER3, CLEC7A, SESN2, SYNPO2, HEY1, NOVA1, FRRS1, ARPC1B, LIN7C, PYGL, SLC1A5, SLC4A4,
FECH, AGT, PPM1J, CCDC141, ABCB6, TMEM168, ITPKC, TLR7, ACAA2, LONP1, SLITRK3, SQSTM1, H2BC26, QPRT, POTEC, MMP7, HSP90AA6P, ANG, C4orf36, ATP8A1, EFNB2, GNL3, MBLAC2, GBP2, RFESD,
CCL26, PIP4P2, DPY19L1, FOSL2, SEPTIN9, OPRK1, SH2D4A, TLL1, ZMIZ1, PDK1, TMEM140, OSBPL1A, TMPRSS4, TSC22D3, AHR, FBXW10, MIR26A1, CDO1, PALMD, BLVRB, KLRA1P, CMKLR2, TNFSF4, CEBPB, CCN1,
CYRIA, EPCIP-AS1, CCDC47, VWDE, NRP1, TDO2, ZFP57, TNFRSF10D, PLAC4, SLC7A5, LAPTM5, AKT1, LRRC49, ERMP1, GSTA2, SERPINA3, SPIRE1, XKR7, CA12, ANO1, MTF2, TFPI, LGALS9, CROT, CRYAB,
GCA, GABRG2, CEP170, SEPTIN10, SLC67A1, DNAJA3, ME1, SCD, ENC1, GRPR, RNF144B, SERPINB8, ZNF578, CITED2, TMEM63C, BLID, CRISP3, SLED1, OTULINL, MCTP2, SLC16A1, NIPSNAP3B, HSD17B8, KCNE4, SEC24D,
RYR2, SETBP1, TMEM267, PIR, RUFY2, ZNF552, DOCK4, ZNF280B, F5, TBC1D4, IGFBP7, REEP6, RTP4, H1-6, PGRMC2, PTGFR, SVIP, ZNF713, UGT2B17, APOBEC3B, ZFP92, NKAPL, SPOCK1, GPD1L, PPM1E,
EGLN2, ZDHHC8BP, TPRX1, TMEM229B, CCPG1, PDCD4, GOT1L1, CFAP69, FOXM1, CDON, LRGUK, C12orf56, GHITM, KRCC1, KRR1, SLC38A4, ELAVL2, SNX10, XBP1, NKX2-5, SERPINF1, NNMT, PGC, TIGAR, FOXL2,
PPIC, CDK17, MYB, ZNF841, NMNAT2, VXN, ZUP1, MIR98, SLC20A1, RBCK1, RAD51, LIX1, ADA2, ADAMTS1, NKX3-1, MIR30A, LCOR, ARHGEF38, PGD, IGF1, MTUS1, GCNT4, MITF, HHIPL1, FBXO39,
OR5E1P, DEPDC1, PNMA2, MAPK6, NOS3, RUNX2, ULBP1, SLC6A16, GASK1B, TNFRSF9, ADPRHL1, KRTAP10-11, MLST8, NTSR2, MBD5, STK35, EXO1, CYP4Z1, OR2AK2, TTC16, RP9, APOBEC3A, MYBPC1, SLC22A17, STC1,
MRPS12, GIPR, PCMTD1, DDC, TIMM44, ZNF287, ZBTB39, ITPR1, RANBP6, PDE8B, HSD3B1, BIRC3, OSBPL8, RPL4, ASPHD2, NR1D2, CBR1, GUCY1B1, SLC23A1, MAP2, CFHR3, FZD3, AGBL3, IL17F, KITLG,
PEG3, PIH1D2, H2AC20, STEAP4, IGSF5, ZNG1A, ERN1, ELL2, CDR2L, ST6GALNAC4, SERINC3, ACSM3, DUS1L, RFWD3, CYBRD1, LUM, ABT1, DNER, ITM2A, LAMP3, FMO4, CSRP2, MTDH, SOCS2, DSC1,
UGT2B15, SDF2L1, PABPC1L, MIRLET7A1, S100A7A, GRIA1, IQUB, HS3ST1, LRRC28, PGBD1, CDC42EP1, CYP2S1, POLQ, CDC42BPA, NT5M, KCNQ5, CYP4F3, ENAM, TULP4, PDE3A, NTN4, TK1, OR2V2, DNAAF10, LILRP2,
TALDO1, C9orf43, FAR2, NDUFS7, POLR3G, LPIN1, TGFBR2, JAM2, RHCG, IFFO1, SLC22A3, ESRP1, CIB2, CAMK2D, IL1R1, NHP2, MAP1B, TCIM, LYPD4, CD70, CATSPER3, PBX3, USP40, KLK5, AMOT
